CPC018 A549 24H-rottlerin ncgc00025228-11-10.0
Homo sapiens, Enrichr library LINCS L1000 Chem Pert

Set type: genes differentially expressed after treatment with a drug or compound
Resource: https://clue.io/

Up-regulated or higher (104):
- ACTG1 (actin gamma 1)
- ADCY2 (adenylate cyclase 2)
- ADRA2A (adrenoceptor alpha 2A)
- ADRA2B (adrenoceptor alpha 2B)
- AKR1B1 (aldo-keto reductase family 1 member B)
- ALDOB (aldolase, fructose-bisphosphate B)
- ALG8 (ALG8 alpha-1,3-glucosyltransferase)
- ALMS1 (ALMS1 centrosome and basal body associated protein)
- ALOX5AP (arachidonate 5-lipoxygenase activating protein)
- ANP32A (acidic nuclear phosphoprotein 32 family member A)
- AP1S1 (adaptor related protein complex 1 subunit sigma 1)
- APOBEC3A (apolipoprotein B mRNA editing enzyme catalytic subunit 3A)
- APOBR (apolipoprotein B receptor)
- APOE (apolipoprotein E)
- AQP1 (aquaporin 1 (Colton blood group))
- ARHGAP19 (Rho GTPase activating protein 19)
- ASAP3 (ArfGAP with SH3 domain, ankyrin repeat and PH domain 3)
- ASMT (acetylserotonin O-methyltransferase)
- ASRGL1 (asparaginase and isoaspartyl peptidase 1)
- ATG10 (autophagy related 10)
- ATP1A1 (ATPase Na+/K+ transporting subunit alpha 1)
- ATP2B1 (ATPase plasma membrane Ca2+ transporting 1)
- C11orf71 (chromosome 11 open reading frame 71)
- C2CD5 (C2 calcium dependent domain containing 5)
- CASP1 (caspase 1)
- CCL17 (C-C motif chemokine ligand 17)
- CCL18 (C-C motif chemokine ligand 18)
- CCL25 (C-C motif chemokine ligand 25)
- CCR9 (C-C motif chemokine receptor 9)
- CD209 (CD209 molecule)
- CD80 (CD80 molecule)
- CDC40 (cell division cycle 40)
- CDH3 (cadherin 3)
- CEP76 (centrosomal protein 76)
- CHCHD7 (coiled-coil-helix-coiled-coil-helix domain containing 7)
- CHRNG (cholinergic receptor nicotinic gamma subunit)
- CORIN (corin, serine peptidase)
- CTBP2 (C-terminal binding protein 2)
- CYP4A11 (cytochrome P450 family 4 subfamily A member 11)
- DCAF10 (DDB1 and CUL4 associated factor 10)
- DDIT4 (DNA damage inducible transcript 4)
- DENND3 (DENN domain containing 3)
- DLEC1 (DLEC1 cilia and flagella associated protein)
- DLGAP2 (DLG associated protein 2)
- DMWD (DM1 locus, WD repeat containing)
- DNMT3L (DNA methyltransferase 3 like)
- DRD2 (dopamine receptor D2)
- DYNC2LI1 (dynein cytoplasmic 2 light intermediate chain 1)
- EGF (epidermal growth factor)
- EMC7 (ER membrane protein complex subunit 7)
- EPOR (erythropoietin receptor)
- FBXL12 (F-box and leucine rich repeat protein 12)
- FFAR2 (free fatty acid receptor 2)
- FGA (fibrinogen alpha chain)
- FOXRED2 (FAD dependent oxidoreductase domain containing 2)
- GABRB3 (gamma-aminobutyric acid type A receptor subunit beta3)
- GGCX (gamma-glutamyl carboxylase)
- GPR22 (G protein-coupled receptor 22)
- GREM2 (gremlin 2, DAN family BMP antagonist)
- GRHPR (glyoxylate and hydroxypyruvate reductase)
- GRM5 (glutamate metabotropic receptor 5)
- HEMK1 (HemK methyltransferase 1, mitochondrial release factors N(5)-glutamine)
- HNRNPAB (heterogeneous nuclear ribonucleoprotein A/B)
- HSD17B11 (hydroxysteroid 17-beta dehydrogenase 11)
- IGFBP1 (insulin like growth factor binding protein 1)
- IL12A (interleukin 12A)
- INF2 (inverted formin 2)
- INO80B (INO80 complex subunit B)
- ITGA7 (integrin subunit alpha 7)
- ITGA8 (integrin subunit alpha 8)
- JPT2 (Jupiter microtubule associated homolog 2)
- KAZALD1 (Kazal type serine peptidase inhibitor domain 1)
- LGI1 (leucine rich glioma inactivated 1)
- LMO4 (LIM domain only 4)
- LYN (LYN proto-oncogene, Src family tyrosine kinase)
- MNAT1 (MNAT1 component of CDK activating kinase)
- MRM1 (mitochondrial rRNA methyltransferase 1)
- MVB12B (multivesicular body subunit 12B)
- NOSIP (nitric oxide synthase interacting protein)
- NPAS2 (neuronal PAS domain protein 2)
- NPC1 (NPC intracellular cholesterol transporter 1)
- NPEPL1 (aminopeptidase like 1)
- PAK4 (p21 (RAC1) activated kinase 4)
- PCDH7 (protocadherin 7)
- PHKB (phosphorylase kinase regulatory subunit beta)
- POU4F2 (POU class 4 homeobox 2)
- PRCP (prolylcarboxypeptidase)
- PSMB5 (proteasome 20S subunit beta 5)
- PSMF1 (proteasome inhibitor subunit 1)
- RFC5 (replication factor C subunit 5)
- RPS6KA1 (ribosomal protein S6 kinase A1)
- SH3BP5 (SH3 domain binding protein 5)
- SLC27A3 (solute carrier family 27 member 3)
- SLC5A6 (solute carrier family 5 member 6)
- SNCA (synuclein alpha)
- TAF6 (TATA-box binding protein associated factor 6)
- TCERG1 (transcription elongation regulator 1)
- TCF12 (transcription factor 12)
- TMEM94 (transmembrane protein 94)
- TRIM13 (tripartite motif containing 13)
- UBQLN2 (ubiquilin 2)
- ZNF821 (zinc finger protein 821)
- ZNF83 (zinc finger protein 83)
- ZW10 (zw10 kinetochore protein)

Down-regulated or lower (152):
ABCC3, ABHD2, ABHD5, ACOX1, ACSBG1, ACTA1, ACTR5, ADAM5, ADCK2, ADGRE3, ADRA1A, AGGF1, AHNAK, AJAP1, AKTIP, ALAD, ALOX12, ALPL, AMH, ANO3, AOX1, APAF1, APPBP2, APRT, ARAP3,
ARFGEF1, ARHGEF40, ARL1, ARMC8, ASTN1, ASXL2, ATP5MJ, ATP6V1D, ATRX, AURKA, B3GALT1, BABAM2, BAD, BBLN, BBS4, BCAR3, BCL6, BECN1, BGN, BLTP1, BTN3A1, C2CD2, C2orf72, CAPNS1, CAPRIN1,
CASKIN2, CASQ2, CCDC81, CD84, CD86, CD8A, CDC16, CEP135, CES3, CETP, CHPF2, CHST3, CIAO3, CLEC7A, CLN3, CNPPD1, COL4A6, COL5A1, COLEC11, CRB1, CRISP3, DCAKD, DEGS1, DIDO1, DNASE1L1,
DTNB, DUSP3, EBAG9, EED, EGFR, EIF4EBP1, EIF5A, EPS8L1, FASTKD1, FCAR, FGF18, FHOD3, FLAD1, FOLH1, FOXM1, FUBP1, GINS2, GLRA1, GNB3, GNL3L, GPATCH3, GPLD1, GPX7, GRK3, GRM1,
GTF2A1, GTF2E2, GUCY1A2, H2AC8, HOXA11, HROB, IFT81, IKBKE, IL16, JMJD6, KIFBP, LAGE3, LAMA3, LBR, LOC440434, LST1, MELK, NGRN, NRG1, NRIP3, NUDT21, OLFML2B, OXCT1, PAFAH1B3, PAPPA2,
PGM1, PIN1, PLSCR1, POLB, POP4, PPP2R5B, PRR5, PSMD2, PTPRC, RAB27A, RAB31, SACK1E, SATB1, SMC3, SNHG20, STAT5B, STK39, SZRD1, TFDP1, TGFBR2, TMEM267, TOR1A, TP53BP2, TRAM2, USP14,
USP6NL, ZC2HC1C
